Organism: Homo sapiens
Source: Enrichr library L1000 Kinase and GPCR Perturbations
Set type: genes differentially expressed after knockdown, knockout, mutation or overexpression of the named gene
Resource: https://clue.io/

Up-regulated or higher (300):
LCAT, RER1, RABL3, PWAR5, SARDH, RXRB, WDR7, NTN3, PAX4, ZNF335, NELFA, ANKMY1, LIM2, INSL6, MAGIX, MECP2, SCIN, MYBBP1A, CHAT, RGS6, BMP8A, RPS10, SIX6, SCN4A, VNN3P,
TNPO2, CTAGE11P, LZTS1, GNAT1, ZNF154, TAOK2, ZNF221, DHODH, NR5A1, RPL7A, CENPT, PRLH, HS6ST1, CDKN2A-AS1, ST8SIA2, MC5R, TSGA10, SLC9A5, OR1A1, GRM5, ADCYAP1R1, KIAA1614, MC1R, PRPF31, CDK2,
PPAN, FZD9, SBF1, IGF2-AS, OR10H3, NEUROD2, TRIM46, URB1, FOXE3, AUP1, PHLDB1, CFAP410, DAB1, ZBTB7C, TAL1, HTT, ALX3, TRMU, COLQ, GSTA3, AFF3, DOCK5, TP53I11, ARMC6, ETV3,
DHX34, LOC399904, DMPK, TBKBP1, QTMAN, MED25, OTC, RPS27A, PRSS53, SLC29A3, MAPK4, POFUT2, SMG5, CHIA, PTPN12, SLC49A3, RAPSN, PACC1, RPL9, KCNC2, ITPR2, EMX1, ADAMTSL2, CHRM2, CYP1A2,
CRACDL, GMEB2, RREB1, IL36R, PCGF3, PTPN1, GPC1, ST7L, SLC12A9, KCNB2, PLEKHH3, SRD5A2, JAK3, FARP2, ULK4, C6orf47, C10orf95, PLA2G12A, ZNF696, PDE6A, EGF, CROCCP3, DBT, FLJ20712, DISC1,
FOXN3-AS2, CDH15, UBE3A, LOC730227, PCYT1A, KCND3, RBM48, HYDIN, NUDT7, PLOD3, AGAP2, DLX5, SLC26A1, BEST2, RLBP1, ELAC1, ZNF419, RPL7, SEMA6C, CABP5, ZGPAT, FAM8A1, EIF4G2, MLL4, PITX3,
SLC9A2, UBE2D1, CCDC40, SMAD4, FNDC8, LHX5, KLHL35, DDX52, SLC13A2, RPS20, DNAJA4, ENTREP2, CCKAR, LOC729164, LINC01558, MAPK7, TRIM62, LARGE1, GPR39, OCLM, MIER2, KRT84, EXTL1, PKD1, ACAP2,
ZSCAN32, TACR1, FGF16, CCNT2, GABRQ, CAPN15, ASB1, ZBTB48, KLF12, MUC3A, ABCC8, MIR600HG, APOL2, DHRS12, KRT19P2, ZNF324B, TMEM177, TPT1, NENF, KIAA0319, ST8SIA5, TSC22D2, SLC5A4, SPIN2A, AVP,
ABCA7, RBM12, PREX2, RPL32, SMG6, UNC5B, MAU2, RIF1, MASP2, CYP2U1, ZNF787, BEST1, OR1F2P, ZNF134, AVPR2, NECTIN1, RPL12, PAFAH1B2, TLX2, RPS27, ECE2, FCN2, PRKCG, MGAT3, SMPD1,
KCNC4, PLA2G2F, KLK14, MCF2L-AS1, TRMT9B, CCDC33, KIR3DL1, SH3BP2, LOC100131825, CRYGA, KCNJ9, MAPK1IP1L, ATP2C2, RPS6KA6, ZNF549, NEUROG3, TRHR, RPS4X, CASP2, KPLCE, GRK1, POMT2, ZNF212, MRPL41, SPATA6L,
C14ORF56, TBX1, BMP10, GON4L, WNT1, CRX, L2HGDH, NHLH2, ROS1, CLDN14, TUBG2, MINDY2, ZNF550, KPNA6, VWA7, ZNF224, NEU2, PPIL6, GPR135, ZNF177, PRDM13, DYRK1B, ZNF667, GOLGA8G, RAE1,
ADCY1, BTN2A2, OTUD4, KIR2DS5, LGI2, BRSK2, SCAND2P, KRIT1, TMBIM4, HES2, NYX, WRNIP1, SLC25A42, GPR173, MPP3, TTC21B, MSI1, KRT37, GPR12, WDR55, LINC01711, SQSTM1, PRKN, KRT33B, H2BC13

Down-regulated or lower (300):
ABHD8, ACRV1, ACSM1, ACTL7B, ADAM18, ADAM3A, ADAMTS20, ADAMTS8, ADAMTSL4, ADCY10, ADGB, AGFG1, AGMAT, AGPS, AIP, AKAP4, AKIRIN2-AS1, ALK, AMELX, ARL2BP, ATG10, ATP2B3, ATP6V0A2, AURKB, B4GALNT1,
BIRC5, BLVRA, BPNT1, BTG4, BTN1A1, BUB1, C22orf31, CAPN10, CAPN11, CCDC144A, CCNA2, CCR8, CD80, CDC14A, CDC20, CDC25B, CDH9, CDK1, CDK5R2, CDKN3, CDY1, CEACAM4, CELSR3, CENPA, CENPQ,
CEP112, CFL1, CHRNA6, CLDN11, CLDN17, CNTN6, CNTRL, COL19A1, COMMD4, CSH1, CTAGE1, CWF19L1, CYLC1, CYP2A7P1, CZIB, DCLK2, DCTD, DEPDC1, DGCR11, DKFZP434A062, DMRT1, DNM1L, DPYS, DRD2, DROSHA,
DSPP, ECT2, EHMT2, EIF5A2, ELOA2, ERCC4, ERP44, EXOC3, FAM106A, FAM153A, FAM204A, FBXO22, FBXO24, FBXO4, FEV, FKBPL, FLJ13224, FOXK2, FOXP3, FRS3, FSHB, FSHR, FSTL4, GABPB1-IT1, GAST,
GATB, GBX2, GET1, GH2, GOLGA2P5, GPR85, GRIP1, GSN-AS1, GTF2A2, GTPBP10, H2BC3, H3-4, H4C6, HABP4, HDAC6, HECW1, HFE, HIVEP3, HLA-DRB4, HMMR, HNF1A, HNRNPA3P1, HOXA11, HOXD10, HSF4,
HTR1D, HTR4, HTR7P1, IBTK, IFNA6, IGH, IGHG1, IL17A, IL3, INPP5J, INVS, IRGC, IZUMO4, KATNA1, KCNA4, KCNH6, KCNJ13, KIAA0087, KIAA0586, KLHL22, KRTAP4-7, LDHAL6B, LILRP2, LIMD1, LINC00574,
LINC03124, LOC100130741, LOC100287483, LOC57399, LOC729799, LRRC37BP1, LRRC41, LSS, LTBP4, LY6G6E, MAGEB3, MAGOH2P, MAP7D3, MAPK10, MAPK8IP1, MED18, MGAT4C, MKRN3, MPC2, MRE11, MRPS16, MS4A2, MTNR1B, MTUS2, MUSK,
MYRF, NACA2, NDUFAF5, NEK2, NF2, NFKBIB, NFYC, NGDN, NISCH, NKX6-1, NOL10, NOX3, NPHP1, NR2F6, NUP54, OCRL, OPRM1, OR2B6, OR3A1, OR5I1, PALB2, PAOX, PAPOLB, PARP6, PART1,
PCDH11Y, PCDHB17P, PCMT1, PCNA, PCYT1B, PCYT2, PDCD1LG2, PDE12, PDX1, PHF7, PHLPP2, PIWIL1, PKD2L2, PLA2G3, PMS2P4, POU3F4, POU4F2, PRAMEF11, PRCP, PRIM2, PRKCA, PRMT2, PRODH2, PRPS1L1, PSG11,
PSORS1C1, PTGS2, PTH, PTTG3P, RAB40C, RBBP6, RBBP9, RBKS, RBMS2, RGS9, RHOT1, RNF146, RNF17, RNF220, RNF32, RORC, RPLP0, RPS6, RPSA, SAP30, SBSPON, SCN11A, SCN5A, SDHB, SHCBP1L,
SLC25A30, SLC25A31, SLC30A3, SLC5A12, SLC6A5, SLCO1A2, SLCO5A1, SMC4, SOX14, SOX2, SPACA1, SPATA31C2, SPATA31F2P, SSX3, STMN1, STX2, STX4, TBL1Y, TBX19, TBX5, TBX6, TDRD3, TEX10, TEX12, TEX13B,
TIMELESS, TIMM9, TMEM134, TNP2, TOP2A, TRAV8-3, TRGV5, TRIM17, TRMO, TSKS, TSNAXIP1, TUB, TUBA3D, TUBGCP2, TULP2, UBE2C, UBE3B, URGCP, USH2A, USP33, VAX2, ZMAT4, ZNF280B, ZNF81, ZXDB

Gene set: TAOK3 knockdown 96h A375
